Organism: Homo sapiens
Source: KnockTF
Method: differential expression after knockdown or knockout of a transcription factor or cofactor; direction is not given

Most changed genes, in the source's order (500):
TNFRSF9, CDC42EP3, CXCL2, TMEM156, FOXH1, ACTG2, STOX2, SCG3, PDE6C, PLGLA, COL25A1, DNAH5, OSBPL1A, TRPM3, BMP2, PRUNE2, MCTP1, SLC4A4, IL31RA, ZNF320, SHROOM3, ALDH1A3, ANGPTL3, MAP2, ACTA1,
PRKX, NCF2, MYO15A, HABP2, SLC16A12, UGT1A6, PODNL1, PID1, SAMD12, HLA-DPA1, PTGER4, MYO18B, MUC1, RGS11, EMB, GC, DPYS, SCN5A, PHACTR1, MDFIC, JAKMIP2, SLIT3, CXCL1, PELI2, TRPM8,
ZNF518B, BIRC7, UCA1, FAM78B, ARHGDIB, SYT1, ARMC3, UGT1A1, CPA5, TAGLN, KRTAP3-1, THSD7A, CFP, PLCE1, SAMD5, CDH10, GABRA2, FREY1, SLC45A4, SEMA3C, ULK2, HTR3B, TNNI1, SPON1, FHL1,
HEATR4, GARIN2, ADH1B, CNN1, REM2, AQP9, MUC4, RSPH10B, CSF1R, NFAM1, RFPL4A, SULT1E1, PSG3, PLCD4, TRPM2, DNAAF8, KRT17, OLAH, MMP3, LRRC36, FAM149A, BCHE, SLC26A7, CNDP1, SLC5A10,
SLC37A1, KLK2, COL4A3, SLC17A8, SOX2, TREX2, DKK3, COL3A1, FLNC, HOXB7, CHRDL2, ADH1A, CDH26, RASL11B, ECHDC3, PCDHA11, GNMT, CEACAM22P, EOMES, AKR1C4, VGLL3, COL12A1, EPHB2, SLCO1B1, RASGEF1C,
TMEM121B, SHC4, KRT12, HLA-DOA, PCDHGB5, KLHL29, HAO1, GLI1, FAM171B, SDCBP2, EIF4EBP3, GEM, SCGN, ALPK3, STAB1, BMP6, GPR173, WIPF1, KCNAB1, NSUN7, CHRND, PPM1E, GLIS3, MOV10L1, TYRP1,
CD93, EPSTI1, NTS, FOXF2, IFI44L, CYP4B1, CRB2, AFF2, GBA3, FAM167B, CFAP251, NPB, UGT2B11, IGFBP1, CHRNB2, TAC3, SLCO2A1, ADAMTS16, RTN4R, RBM11, TSPOAP1, PSG1, ANXA3, MATN1, ITIH2,
SCARNA13, ITGB3, ATP1A2, ABI3BP, HYDIN, SLC13A4, MYOZ2, ALOX12B, FAM169BP, LOC100129138, RAB3C, RHOJ, MAF, CFHR1, RPLP0P2, CRYAB, SLC1A3, RETREG1, TCEAL7, IL4I1, IL33R, CYP2C9, ADH1C, DDTL, P2RY6,
C11orf96, C15orf62, SPINK4, DOCK11, CDHR1, VNN2, ANKRD1, KLHDC7B, GFAP, PTPRE, KRT7, DRC2, ST18, ANO4, CLEC18A, BICDL2, PRICKLE2, DNAJC5G, FSTL5, NPTX1, MEIOC, SRL, KCNQ5, RGS9BP, LINC02875,
THSD4, DCHS2, RTL5, ROBO4, PKIA, ICAM5, BCAS1, UGT2B15, AIF1, GRIN2C, KLF2, GPC5, CXCR4, CLEC18B, TNNT2, IL33, NSG2, GPBAR1, ZNF418, DNM1P35, HTATIP2, MUC5B, NFATC4, RORC, EREG,
MMP1, RTL9, CARD11, BAAT, ATF3, ANXA1, KPNA7, CYP24A1, UPK1A, REEP1, PRG4, GFPT2, VCAM1, SOCS2, TMSB4X, CYP26A1, TSPAN1, TMOD2, CREB5, GGT5, PRKCG, SERPINB8, ATP1A3, DNAH7, COL5A1,
CTNND2, CCN1, TNF, PRDM6, PDE5A, CATSPER1, CRABP2, HDAC9, AHNAK, PLPPR3, DPEP1, APOLD1, FOXD1, TBX15, HIF3A, SNX32, SERPINE1, CYP26B1, PLAC8L1, CSTA, FLJ21408, RGS20, AADAC, RND3, GP2,
TGFBR3, SELE, PTGER3, LZTS1, DCT, LRP2, ATP4A, NKX3-2, TEX14, KIAA0319, GADL1, GOLGA7B, SVEP1, DNAH12, NKPD1, SFMBT2, CYP2E1, LNX1, RND1, ATOH7, MYL4, PLCB2, SLCO3A1, CCN2, VNN3P,
CD72, SLIT2, H2AC20, GMFG, LOC389332, GIPR, RASD1, SLC7A10, MAP7, PLA1A, KAAG1, WNT9B, SLC38A8, IZUMO1, ROBO3, VSX1, UNC13A, ODAD1, VIPR1, FFAR2, B4GALNT2, CAPN8, GCGR, CYB5R2, FLRT3,
MSMP, PALLD, GLIPR2, TPD52L1, PTHLH, RNASE13, CNTN1, SULT2B1, P2RX1, ATP1B2, LGR6, LRRIQ1, PDGFRA, JPH2, HDX, KSR2, ARSJ, BEGAIN, PCDHGA9, PCDHGC3, SNAI2, DUOXA2, GREM2, ADAM19, DSC3,
GATA6, TBX1, ADORA1, KLHDC7A, CDH5, FBN2, CES5A, FCRLB, KBTBD11, CCBE1, MC2R, CCIN, C3orf52, BTG2, CALY, GLT1D1, SLC17A4, PLA2G4D, RUNDC3A, OLFML3, PRR5L, PCDHGC4, MMP24, CNTD1, LINC01816,
ZIC2, SLC7A7, SLC2A3, LOC93432, SPIB, BIN1, GAS6, CDH16, KLF4, CORO6, FBXO15, ZNF423, NLGN3, SPTBN4, HAS3, COPZ2, MMP7, LIAT1, ASB4, TNFRSF1B, SLC4A8, CAMK2B, CDH3, IGSF9, CACNA1F,
PTPRZ1, GHR, DNAH6, MARK1, IRAG2, FMOD, GDF5, ADCY4, NCAN, LMX1B, SLC24A4, MYLK3, THRSP, CACHD1, SLC45A1, NTNG1, KCNK5, TMEM266, CARNS1, SLC22A13, HSPA6, GRIN1, CSRNP3, C1QTNF12, SNAI3,
CDHR4, FAM177B, HOXC6, LPA, PCDHA9, C19orf38, LOC284632, MAGEA9B, A1BG-AS1, NAALADL1, MICAL2, TNFSF12-TNFSF13, PHLDA2, GCNT3, TMEM232, FXYD7, HOXD1, ARHGEF33, KRT37, HFM1, MAN1C1, ADORA2A, GPR176, LBP, LYSMD2,
LRATD1, LGI3, LOC401127, SH2D3C, ERC2, FBXL9P, AGR2, VWDE, KLRC3, AHRR, C12orf75, TGFB2, MYH7, ADCY3, DOCK8-AS1, GPR39, SP6, UGT2B4, POLR2J2, CTSS, EFNB2, LINGO1, PI3, ADAMTSL2, UGT1A3

Perturbed factor: EWSR1 (DataSet_02_122)
